S-Adenosyl-L-methionine (disulfate tosylate)_AsPC-1
Homo sapiens, Harmonizome dataset Tahoe Therapeutics Tahoe 100M Perturbation Atlas

S-Adenosyl-L-methionine (disulfate tosylate) perturbation in AsPC-1 cell line (Tahoe Therapeutics)

Set type: drug perturbation
Association: gene-drug perturbation associations by differential expression of gene following drug perturbation
Measurement: gene expression by RNA-seq

Increased expression (100):
LAMB3 MAP4K4 RABGEF1 VCL PDLIM5 PLEC SAMD4A ABTB2 LAMC2 CAB39 TGFA BCL2L1 BCAR3 HNRNPA2B1 TPT1 PALM2AKAP2 PIP4K2A RASAL2 PLAUR CORO1C EHMT1 BMAL2 BLCAP NRIP1 CFLAR
AHRR LAMA4 NABP1 FLNA DDX5 CDK13 SIPA1L1 SEPTIN9 MICAL2 FUS NPAS2 CLIP1 ETS1 THBD PMM2 VAV2 IL6ST MAD1L1 ITGB1 OGDH MOSMO RIGI NT5C2 ASAP2 GLS2
HAPSTR1 ZNF83 DDX60L STRIP2 CHST11 FOXO3 MAPK8 SPRY4 PTPN12 XPO6 LARP4B CHST15 MYO9B CRK TNRC18 KLF7 THSD4 TUFT1 DCBLD2 ANKLE2 PTPN1 PLEKHA6 ST3GAL1 CHD7 ANKRD36
PPP1R10 DENND2C EIF3B SLC20A1 RBMS1 IQCJ-SCHIP1 SAFB2 TASOR2 CFAP161 HMGA2 ZFC3H1 SMURF2 AFDN JARID2 GDA BICD1 GALNT1 SAV1 RALY WNT2B NR4A1 ARHGEF1 CSTF3 MYO19 HNRNPH1

Decreased expression (100):
- IGFBP3 (insulin like growth factor binding protein 3)
- FTH1 (ferritin heavy chain 1)
- TMSB10 (thymosin beta 10)
- GAPDH (glyceraldehyde-3-phosphate dehydrogenase)
- BAIAP2L1 (BAR/IMD domain containing adaptor protein 2 like 1)
- VIM (vimentin)
- AKAP12 (A-kinase anchoring protein 12)
- NDRG1 (N-myc downstream regulated 1)
- PABPC1 (poly(A) binding protein cytoplasmic 1)
- EZR (ezrin)
- HMGA1 (high mobility group AT-hook 1)
- ARPC1B (actin related protein 2/3 complex subunit 1B)
- PTMA (prothymosin alpha)
- LOC112694756 (uncharaterized LOC112694756)
- RIOK3 (RIO kinase 3)
- LDHA (lactate dehydrogenase A)
- MUC17 (mucin 17, cell surface associated)
- FLNB (filamin B)
- TXNIP (thioredoxin interacting protein)
- BNIP3L (BCL2 interacting protein 3 like)
- POTEF (POTE ankyrin domain family member F)
- UBC (ubiquitin C)
- UBA6 (ubiquitin like modifier activating enzyme 6)
- S100A10 (S100 calcium binding protein A10)
- TXNRD1 (thioredoxin reductase 1)
- PGK1 (phosphoglycerate kinase 1)
- FAM107B (family with sequence similarity 107 member B)
- EGFR (epidermal growth factor receptor)
- ESYT2 (extended synaptotagmin 2)
- YWHAZ (tyrosine 3-monooxygenase/tryptophan 5-monooxygenase activation protein zeta)
- APLP2 (amyloid beta precursor like protein 2)
- ERO1A (endoplasmic reticulum oxidoreductase 1 alpha)
- S100A11 (S100 calcium binding protein A11)
- DHRS9 (dehydrogenase/reductase 9)
- EGR1 (early growth response 1)
- ERRFI1 (ERBB receptor feedback inhibitor 1)
- B2M (beta-2-microglobulin)
- SACK1A (scaffolding CK1 anchoring protein A)
- GPRC5A (G protein-coupled receptor class C group 5 member A)
- FTL (ferritin light chain)
- CD55 (CD55 molecule (Cromer blood group))
- ATP2B4 (ATPase plasma membrane Ca2+ transporting 4)
- HSP90AB1 (heat shock protein 90 alpha family class B member 1)
- MXD1 (MAX dimerization protein 1)
- RPS3 (ribosomal protein S3)
- ITGA2 (integrin subunit alpha 2)
- ZFP36L1 (ZFP36 like 1 zinc finger CCCH-type)
- SKAP2 (src kinase associated phosphoprotein 2)
- PKM (pyruvate kinase M1/2)
- P4HA1 (prolyl 4-hydroxylase subunit alpha 1)
- TPM3 (tropomyosin 3)
- RNASE1 (ribonuclease A family member 1, pancreatic)
- EIF1 (eukaryotic translation initiation factor 1)
- HSP90B1 (heat shock protein 90 beta family member 1)
- DIAPH1 (diaphanous related formin 1)
- AKAP9 (A-kinase anchoring protein 9)
- TAX1BP1 (Tax1 binding protein 1)
- S100A6 (S100 calcium binding protein A6)
- ANXA2 (annexin A2)
- WASF2 (WASP family member 2)
- LRRFIP1 (LRR binding FLII interacting protein 1)
- EFNA5 (ephrin A5)
- ITPRID2 (ITPR interacting domain containing 2)
- ARPC1A (actin related protein 2/3 complex subunit 1A)
- SRRM2 (serine/arginine repetitive matrix 2)
- DSPP (dentin sialophosphoprotein)
- ARPC2 (actin related protein 2/3 complex subunit 2)
- MORF4L2 (mortality factor 4 like 2)
- RACK1 (receptor for activated C kinase 1)
- RPS27 (ribosomal protein S27)
- RPS6 (ribosomal protein S6)
- KTN1 (kinectin 1)
- PPDPF (pancreatic progenitor cell differentiation and proliferation factor)
- TSC22D2 (TSC22 domain family member 2)
- RPL12 (ribosomal protein L12)
- RPLP1 (ribosomal protein lateral stalk subunit P1)
- RPS8 (ribosomal protein S8)
- FAM13A (family with sequence similarity 13 member A)
- PHLDA1 (pleckstrin homology like domain family A member 1)
- ENO1 (enolase 1)
- RPS12 (ribosomal protein S12)
- EMP1 (epithelial membrane protein 1)
- GOLGA4 (golgin A4)
- RICTOR (RPTOR independent companion of MTOR complex 2)
- ZSWIM6 (zinc finger SWIM-type containing 6)
- SPAG9 (sperm associated antigen 9)
- RAB1A (RAB1A, member RAS oncogene family)
- PCBP2 (poly(rC) binding protein 2)
- CDCP1 (CUB domain containing protein 1)
- OPTN (optineurin)
- SMC3 (structural maintenance of chromosomes 3)
- ARF4 (ARF GTPase 4)
- RPL31 (ribosomal protein L31)
- DSG2 (desmoglein 2)
- RPL8 (ribosomal protein L8)
- RPL37A (ribosomal protein L37a)
- MBOAT2 (membrane bound glycerophospholipid O-acyltransferase 2)
- RPS14 (ribosomal protein S14)
- RPL23 (ribosomal protein L23)
- RBPJ (recombination signal binding protein for immunoglobulin kappa J region)
